# APTO-253_HOP62

Organism: Homo sapiens
Source: Harmonizome dataset Tahoe Therapeutics Tahoe 100M Perturbation Atlas
Set type: drug perturbation
Association: gene-drug perturbation associations by differential expression of gene following drug perturbation
Measurement: gene expression by RNA-seq

APTO-253 perturbation in HOP62 cell line (Tahoe Therapeutics)

Increased expression (100):
MT2A, HSP90AA1, HSP90AB1, ENO1, RPS6, CENPF, RPL12, RPS8, NPM1, ZNF292, RPS12, STC1, TIMP1, FAM13A, ANGPTL4, RPL11, RPL37A, YBX3, RPS3, EIF3A, TOP2A, G0S2, MIMS1, HILPDA, FTH1,
KTN1, IL1B, KIF5B, RPL26, PSMD14, FAM162A, AMPD3, TPI1, FOSL1, RNMT, BTG1, PABPC1, DDIT4, RPL30, KCMF1, DNAJC5, GPCPD1, IRS2, FOSB, PNISR, ARRDC3, NUCKS1, RPL9, RPL8, PFN1,
CLEC1B, NAP1L1, EIF1, ID1, RPS17, LDHA, B2M, SET, RPL28, NUP58, SFPQ, SFXN1, POLR2A, FGFR1, RPS2, EZR, RPS19, RPL13A, OGA, RPLP2, RPL7A, NPTN, SLC20A1, PRPF40A, RPS10,
RPL37, SYNCRIP, SYAP1, RNF145, TPT1, DOT1L, POLR2B, HNRNPA1, GOLGA4, RPL5, PLAUR, NGLY1, CDCP1, TMF1, RPL27, PKM, TRA2B, RPL7, TMSB4X, BBX, H3-3B, CDCA2, TPR, SPRED1, SKP1

Decreased expression (100):
- FN1 (fibronectin 1)
- HMGA2 (high mobility group AT-hook 2)
- SERPINE1 (serpin family E member 1)
- EXT1 (exostosin glycosyltransferase 1)
- SIPA1L3 (signal induced proliferation associated 1 like 3)
- KCNMA1 (potassium calcium-activated channel subfamily M alpha 1)
- COL5A1 (collagen type V alpha 1 chain)
- CDH13 (cadherin 13)
- EGR1 (early growth response 1)
- MYO10 (myosin X)
- LOX (lysyl oxidase)
- GAPDH (glyceraldehyde-3-phosphate dehydrogenase)
- COL6A3 (collagen type VI alpha 3 chain)
- IGF2 (insulin like growth factor 2)
- ERRFI1 (ERBB receptor feedback inhibitor 1)
- VCL (vinculin)
- COL6A1 (collagen type VI alpha 1 chain)
- TENM2 (teneurin transmembrane protein 2)
- NAV1 (neuron navigator 1)
- AGAP1 (ArfGAP with GTPase domain, ankyrin repeat and PH domain 1)
- GNB1 (G protein subunit beta 1)
- ITGA3 (integrin subunit alpha 3)
- FNDC3B (fibronectin type III domain containing 3B)
- TMSB10 (thymosin beta 10)
- AKT3 (AKT serine/threonine kinase 3)
- AHNAK (AHNAK nucleoprotein)
- RAI14 (retinoic acid induced 14)
- SMURF2 (SMAD specific E3 ubiquitin protein ligase 2)
- TRIO (trio Rho guanine nucleotide exchange factor)
- EGFR (epidermal growth factor receptor)
- ZFAND3 (zinc finger AN1-type containing 3)
- USP34 (ubiquitin specific peptidase 34)
- NALF1 (NALCN channel auxiliary factor 1)
- OSMR (oncostatin M receptor)
- NF1 (neurofibromin 1)
- PTPN12 (protein tyrosine phosphatase non-receptor type 12)
- VIM (vimentin)
- DST (dystonin)
- IQGAP1 (IQ motif containing GTPase activating protein 1)
- MAP4 (microtubule associated protein 4)
- SEC31A (SEC31 homolog A, COPII component)
- RASSF8 (Ras association domain family member 8)
- RFX8 (regulatory factor X8)
- CLTC (clathrin heavy chain)
- PHLDA1 (pleckstrin homology like domain family A member 1)
- ARPC2 (actin related protein 2/3 complex subunit 2)
- SEPTIN9 (septin 9)
- IGF1R (insulin like growth factor 1 receptor)
- DCBLD2 (discoidin, CUB and LCCL domain containing 2)
- LPP (LIM domain containing preferred translocation partner in lipoma)
- FMN1 (formin 1)
- ACTG1 (actin gamma 1)
- ASAP1 (ArfGAP with SH3 domain, ankyrin repeat and PH domain 1)
- TANC2 (tetratricopeptide repeat, ankyrin repeat and coiled-coil containing 2)
- MBD5 (methyl-CpG binding domain protein 5)
- TAOK1 (TAO kinase 1)
- ERC1 (ELKS/RAB6-interacting/CAST family member 1)
- ABL2 (ABL proto-oncogene 2, non-receptor tyrosine kinase)
- VMP1 (vacuole membrane protein 1)
- COPA (coat protein complex I subunit alpha)
- HERC4 (HECT and RLD domain containing E3 ubiquitin protein ligase 4)
- PDLIM5 (PDZ and LIM domain 5)
- P4HB (prolyl 4-hydroxylase subunit beta)
- COL6A2 (collagen type VI alpha 2 chain)
- ZCCHC7 (zinc finger CCHC-type containing 7)
- IMMP2L (inner mitochondrial membrane peptidase subunit 2)
- SPOCK1 (SPARC (osteonectin), cwcv and kazal like domains proteoglycan 1)
- SMYD3 (SET and MYND domain containing 3)
- MPRIP (myosin phosphatase Rho interacting protein)
- CLMP (CXADR like cell adhesion molecule)
- KPNA4 (karyopherin subunit alpha 4)
- HDLBP (high density lipoprotein binding protein)
- CLIC4 (CLIC family member 4)
- BRIP1 (BRCA1 interacting DNA helicase 1)
- TAS2R14 (taste 2 receptor member 14)
- RAB1A (RAB1A, member RAS oncogene family)
- MAML3 (mastermind like transcriptional coactivator 3)
- ASPH (aspartate beta-hydroxylase)
- RAD51B (RAD51 paralog B)
- PLOD2 (procollagen-lysine,2-oxoglutarate 5-dioxygenase 2)
- CALU (calumenin)
- RAP1B (RAP1B, member of RAS oncogene family)
- CANX (calnexin)
- PCBP3 (poly(rC) binding protein 3)
- ANXA2 (annexin A2)
- ST3GAL3 (ST3 beta-galactoside alpha-2,3-sialyltransferase 3)
- MORF4L2 (mortality factor 4 like 2)
- ZBTB38 (zinc finger and BTB domain containing 38)
- SAMD4A (sterile alpha motif domain containing 4A)
- SUPT3H (SPT3 homolog, SAGA and STAGA complex component)
- RAB7A (RAB7A, member RAS oncogene family)
- JARID2 (jumonji and AT-rich interaction domain containing 2)
- ACTR3 (actin related protein 3)
- ZBTB20 (zinc finger and BTB domain containing 20)
- GLIS3 (GLIS family zinc finger 3)
- BICD1 (BICD cargo adaptor 1)
- ATP2B1 (ATPase plasma membrane Ca2+ transporting 1)
- ARHGAP22 (Rho GTPase activating protein 22)
- MAP1B (microtubule associated protein 1B)
- ARB2A (ARB2 cotranscriptional regulator A)
